Gene set: GSE110673,GSE110674 4 V 5 GLUCAGON MOUSE
Species: Mus musculus
Database: Enrichr library RummaGEO DrugPerturbations 2025
Study: GSE110673, GSE110674
Set type: genes differentially expressed after treatment with a drug or compound
Resource: https://rummageo.com/

Up-regulated or higher (19):
Afg2b, Ank, Bbs4, Cavin2, Cd109, Dnajb9, Esr2, Hspa13, Minar1, Mlxipl, Nrp2, Patl2, Pcp4l1, Rbbp4, Scfd1, Slc33a1, Stt3a, Tuft1, Zbtb5

Down-regulated or lower (27):
Bbs12, Zap70, Tspyl4, Mmd2, Pcsk5, Bcorl1, Mtnr1b, Ctsz, Ankmy1, Npc2, Fat1, Fbxo17, Ccdc184, Scpep1, REN, Tor1aip2, Pde7b, Flot1, Robo1, Plec, Pde4d, Grn, Ctsl, Nnmt, Hspb8,
Fam53b, Wdr90
